Organism: Homo sapiens
Source: Enrichr library LINCS L1000 Chem Pert
Set type: genes differentially expressed after treatment with a drug or compound
Resource: https://clue.io/

Up-regulated or higher (36):
- ALDH5A1 (aldehyde dehydrogenase 5 family member A1)
- ANGPT1 (angiopoietin 1)
- ATF5 (activating transcription factor 5)
- ATP8A1 (ATPase phospholipid transporting 8A1)
- CD9 (CD9 molecule)
- CEACAM6 (CEA cell adhesion molecule 6)
- CEMIP (cell migration inducing hyaluronidase 1)
- COXFA4L2 (cytochrome c oxidase hypoxia associated subunit FA4L2)
- CYP4B1 (cytochrome P450 family 4 subfamily B member 1)
- DACH1 (dachshund family transcription factor 1)
- DYNLT3 (dynein light chain Tctex-type 3)
- EGFL6 (EGF like domain multiple 6)
- ETV1 (ETS variant transcription factor 1)
- HCAR3 (hydroxycarboxylic acid receptor 3)
- IRS2 (insulin receptor substrate 2)
- JAG1 (jagged canonical Notch ligand 1)
- KCNJ2 (potassium inwardly rectifying channel subfamily J member 2)
- KRT19 (keratin 19)
- LAMP3 (lysosome associated membrane protein 3)
- MAP7 (microtubule associated protein 7)
- MED13L (mediator complex subunit 13L)
- PDE4D (phosphodiesterase 4D)
- PDZK1 (PDZ domain containing 1)
- PIP5K1B (phosphatidylinositol-4-phosphate 5-kinase type 1 beta)
- PPFIBP2 (PPFIB scaffold protein 2)
- SEL1L3 (SEL1L family member 3)
- SELENOP (selenoprotein P)
- SFTPB (surfactant protein B)
- SFTPD (surfactant protein D)
- SLC6A8 (solute carrier family 6 member 8)
- SPOCK2 (SPARC (osteonectin), cwcv and kazal like domains proteoglycan 2)
- TCN1 (transcobalamin 1)
- TFAP2A (transcription factor AP-2 alpha)
- TOX3 (TOX high mobility group box family member 3)
- TPD52 (tumor protein D52)
- XK (X-linked Kx blood group antigen, Kell and VPS13A binding protein)

Down-regulated or lower (35):
TOP2A, KRT10, AXL, FXYD5, PKIG, RBP1, SERPINE1, FOSL1, ALDH1A3, HSPH1, LCN2, RPS11, ASPM, SCGB2A1, GAL, GLI2, SERPINE2, MCUB, SHCBP1, ANXA1, IGFBP3, CD99, KIF14, RGS2, AMIGO2,
EIF5A, MAFB, HAT1, ZFP36L1, SFRP1, NPTX2, MICB, TUBB6, CHST15, CAV1

Gene set: LJP007 PC3 24H-dasatinib-1.11
